HCMV_24Hour-anti_EGFR_treatment_20173022_GSE17948
Homo sapiens, Harmonizome dataset GEO Signatures of Differentially Expressed Genes for Viral Infections

Study: GSE17948
Link: http://www.ncbi.nlm.nih.gov/geo/query/acc.cgi?acc=GSE17948
Set type: virus perturbation
Association: gene-virus associations by differential expression of gene following viral infection
Measurement: gene expression by microarray

Increased expression (300):
DYNLT1, NADK, PTPRA, DMWD, IFI44, ISG15, WASHC4, PSMA4, TDRD7, TMSB10, TENT4A, DMRT1, ETV6, IFIT1, NEDD8, TUBA1A, SLC35D2, GNB1, IDO1, LMO2, CDX4, OASL, SNX3, TMEM131, BAG1,
TNFAIP8, SLC30A1, PML, IFI44L, PSMA3, MKNK1, FMR1, MX1, CCL8, HSP90AA1, GCH1, LOC643634, TAP1, MX2, KHDRBS1, IFIT3, OS9, CAP1, CXCL10, TIPARP, ECM2, ARF3, OAS1, RGL1, KBTBD2,
ISG20, BAZ1A, PSME2, CKAP4, TNFSF10, UBE2L6, IFITM3, ARPC5, THEMIS2, TRIM26, RBMS1, RHCE, PSMA2, TRAFD1, RAB9A, CLEC16A, C6orf62, RBCK1, PSME1, SCO2, CD164, TRANK1, PSMB7, SERPING1, SOS1,
TFEC, BLTP1, LILRB4, NRDC, GPR137B, MFN1, MICA, PTOV1-AS1, SLC31A2, ANXA2P1, DYNC1H1, ZBED1, NMI, ENTPD6, OAS2, KCNF1, LAMP3, RSAD2, WARS1, TBCB, CLTA, H2BC4, PTPRC, MYL12A, IRF9,
MOB1A, IFI35, LILRB3, SAMD4A, GSTO1, SP110, GLUL, BTN2A1, UNC13B, SNAI2, MGLL, HSBP1, MYD88, IFI30, ALOX12, ANKRD7, JAK2, LASP1, MAP4, CUL1, CASP7, LGALS3BP, ABTB2, BRDT, MEG3,
IFI16, FBXO7, TLK2, TNNT1, CCT6A, SECTM1, GTF2E2, SP100, CTSZ, DKFZP586I1420, DNASE1L3, PSMB1, FKBP1B, DNPEP, C5orf15, TAF2, CTNNA1, CNPPD1, PSMB4, PAF1, B2M, TYROBP, CASP10, FCER1G, PARP4,
ARNT2, CRLF3, PICALM, MAD2L1BP, IQGAP2, RIN2, FNTA, OPTN, SHOC2, ATP6V1B2, TM9SF2, MSL3, LOC100506699, DNAJA1, NBN, LAPTM4A, TNFAIP2, PRKAA1, ITPR2, TOR1B, LRP10, ATP6V0E1, RNF114, CHMP1A, ELF1,
N4BP2L1, IRF7, TMPRSS2, LGALS9, PYGO1, KLF9, MNX1, MT2A, AMHR2, KARS1, STK3, SLC22A4, TUBB2A, ZC3HAV1, MDK, PPP2R2A, IHH, TRIM14, ADGRE1, LY6E, ARPC3, ZNF200, MYOF, NECTIN2, HLA-F,
KCTD12, MVK, CSTF3, CKB, IL15, RAPGEF2, ZNF267, CNOT4, TMEM87A, MICU1, ITSN1, CACNA1D, VRK2, BLVRA, IL15RA, SP140, G3BP1, PSMB9, MEF2A, TUBA1B, TMX1, ST3GAL5, PXDC1, LILRA3, ARHGAP25,
DOK1, SCAPER, CFL1, SON, PYGM, RGR, GDI2, UBA7, IRF5, RFTN1, ACP2, SYT11, AZU1, CD2AP, GRIN1, MGAT3, MACF1, USP33, SYCP2, TTC1, CREG1, CASP4, RAB13, VPS51, GGPS1,
PLP2, FCGR3A, STAT1, CD99, CASP1, SMAD3, TBCC, PSMA5, TANK, APOBEC3G, CASP3, UVRAG, CXCL11, KLF6, NUP205, RNF19B, ATOX1, COMMD4, MYCN, IFITM1, SSB, NR1H3, DRAP1, CBR1, RAB5C,
HIVEP1, YIPF3, CRYBG3, CYRIA, ZFYVE26, N4BP1, CENPB, GBP2, RERE, QKI, LTBR, MYL12B, HCN4, LMNA, SDHA, EDEM1, H2AC15, LSS, DNAJB6, EXT2, HEG1, CD3D, ADAR, RUBCN, CPT1B

Decreased expression (300):
ECH1, TUBGCP2, SLC10A3, CFDP1, SLC75A1, LDHA, RNPS1, TUSC2, HDLBP, TRA2A, PCBP2, MTMR4, PRELP, EVI2A, DDX27, UCKL1, GAPDH, LAGE3, COX8A, HPCAL1, BCL6, ARFIP2, HAGH, SSBP2, DDT,
EEF1A1, PSMD7, PDK3, LTA4H, SEC13, HCG26, UPF1, PTMA, SMAD7, SH3BP1, RPL15, MEGF6, BCAT2, NXF1, ALDH1A1, STX5, DNAJC11, VAMP7, UBE3A, ENSA, ARPC2, ABCC5, RTL8C, ING2, BLCAP,
ERH, CANX, GALNT1, RAMP3, LSM12, NCBP2, PMS2P3, MRPL49, PRKCB, BBC3, SRSF6, GRAMD4, PCDH1, NUP98, KDELR2, ATXN2L, RXRA, SETD1B, RARRES2, CACNB1, PHF21A, SERP1, INPP5B, ABCC3, SEMA3F,
IDS, PDGFRB, IFRD1, CCNI, LZTR1, JUND, TSR3, DNAJC8, PTBP1, RALA, SPAG7, TAF5, CLSTN1, TAX1BP1, NDUFA6, ZNF211, ALOX5AP, RASSF1, NONO, NF1, MED13L, UBE2I, VAMP4, CAPZB, RAN,
KDM5C, HMX1, FOXO3, ROCK1, IGHMBP2, AQP3, CYC1, PRKAR1A, NFATC1, SLC25A11, EFNA2, NSMAF, DCT, CYB5R1, UNC119, EIF4G2, ALDH7A1, SIVA1, HS6ST1, GAS2L1, FADS1, CNOT8, HSD17B4, POFUT2, NSDHL,
CA5B, CHAF1A, RSBN1, LHB, EBP, LAMC2, KYAT1, KAT8, ZBTB35, EBNA1BP2, NDUFA5, GOT2, RNF103, DNAJB9, FBXO46, BOLA2, FEN1, HERPUD1, GNE, BMX, LLGL1, DKC1, EMX2, RNASEH1, CSTF1,
BUD31, GABPA, ACOT11, CALU, SMARCA4, HDGF, EPB41L2, PGR, RNF14, SLC25A3, PCSK6, SLC22A6, CECR7, PHTF2, TSPO, FTH1, GTF2F2, CHST2, FCHSD2, RELN, TESK2, POU2F2, PRDM2, PTP4A2, CTSA,
SNRPB2, TMEM184B, UST, GABRG3, SMPD1, TRIM29, COX7A2L, GOSR1, SNAPC2, ST3GAL6, MAP1B, CASC3, CYB561D2, SLN, MYC, TNFRSF14, PLEKHM1, ANKRD26, PSMC3, SETD1A, SAFB, JUN, RAB27A, PSMD9, LCP1,
CNOT1, ST6GALNAC4, ZNF84, MFN2, IZUMO4, ALDOB, GLI3, EIF1, KRT8, ATG9A, SETD3, ERAL1, RSL1D1, PFDN4, GIGYF2, RNF4, CCS, RPS6KB2, PFKFB2, XK, ARID1A, NARS1, NIPBL, OTUB1, PRKCH,
ZFHX3, PSMD3, UQCRC1, TNFRSF10B, CLEC11A, KCNC3, IFT38, OR10H3, HELZ, FADS3, SNTB2, ERCC3, CREB3L2, UBE4B, CEBPG, PICK1, XPO7, LRRC23, DYNC1I1, PPP1R7, ETV4, DDX17, TFCP2, IBSP, PSMD2,
SNTA1, MAP3K7, SEC63, CABIN1, SSR2, CEP135, FXR2, SEC23IP, PITPNM1, GHITM, IFNGR1, HSPA9, USP10, EMD, PDPK1, TLR6, AP2A2, ACVR1B, RAF1, AHCTF1, INTS9, INSIG2, SET, KRAS, SLC4A7,
CCR4, SAR1A, MAPK7, ZBTB1, PFDN5, LRRC42, MEF2D, MAP2K4, CPNE1, PRRC2B, FCN2, HMGCR, HOXC11, AK2, HIPK1, FTL, CPSF4, VIM, MAPK1, STX6, COG2, COX5A, GMFG, NGFR, ZNF410
